Set: STAT3
Organism: Homo sapiens
Source: Harmonizome dataset CM4AI KOLF21J CRISPRi Gene Perturbation Atlas
Set type: gene perturbation
Association: gene-gene perturbation associations by differential expression of gene A following perturbation of gene B
Measurement: gene expression by RNA-seq
signal transducer and activator of transcription 3 (acute-phase response factor). The protein encoded by this gene is a member of the STAT protein family. In response to cytokines and growth factors, STAT family members are phosphorylated by the receptor associated kinases, and then form homo- or heterodimers that translocate to the cell nucleus where they act as transcription activators. This protein is activated through phosphorylation in response to various cytokines and growth factors including IFNs, EGF, IL5, IL6, HGF, LIF and BMP2. This protein mediates the expression of a variety of genes in response to cell stimuli, and thus plays a key role in many cellular processes such as cell growth and apoptosis. The small GTPase Rac1 has been shown to bind and regulate the activity of this protein. PIAS3 protein is a specific inhibitor of this protein. Three alternatively spliced transcript variants encoding distinct isoforms have been described. [provided by RefSeq, Jul 2008] (NCBI Entrez Gene Database, 6774)

Increased expression (206):
NFILZ, TAL2, B3GNT9, C11orf16, SPINK9, WNT9B, GPR33, MYH7, NEU4, APLN, PTGER4, PLCD4, PLET1, S100A14, PHOX2A, GCM2, ANGPTL5, C17orf78, GCSAML, GMFG, PTCRA, SPATA16, FAM186A, SEZ6L, PRICKLE3,
KREMEN2, RCSD1, GPHB5, ARRDC5, RXFP3, RGPD4, OR52H1, CARD18, NRAP, FOLR1, TPBGL, HBA2, KHDC3L, IL12RB1, IL15RA, TEX19, OTUD6A, XCL1, RSPO3, UMOD, ZBTB45, GYPE, GPR21, GPR22, SLC39A5,
BLK, UGT1A7, CABP4, HAUS4, TMEM132C, SLC6A19, PRB2, CCDC17, CALHM5, SMIM33, FYB1, TRPC7, OR2T8, LOC128125816, SMPX, GC, MPIG6B, H2BC3, TBC1D3I, LY6S-AS1, DRC3, PRRT1B, PEAK3, CFAP276, ARMH2,
OR9H1, LY6K, DYNLRB2, CYP3A4, LDHAL6B, CBLN3, OLAH, PIK3CG, EDAR, NXPE4, IRF5, PRKCE, TLR4, SLC22A8, CNTN6, FGFBP1, BLNK, NR0B1, ARMS2, KLRF1, DYM, ACKR5, C11orf96, SLC22A24, PPY,
FEV, DUOXA1, ABCD2, IFT38, HCRT, VAV1, TMEM45B, ARGFX, TGM7, KLK11, KLK3, HEPACAM, ISL1, RORC, KLHL1, HSPA1L, C16orf78, CERKL, CDH19, MAB21L3, OXGR1, ZNF703, CNTF, APLNR, KCNK4,
ZNF735, CYSLTR1, BAHCC1, ANGPTL3, SPINT4, BMP2, CSNK2A3, UBE2NL, ZAP70, GNG13, LRRIQ4, MPL, KRT78, C1GALT1C1L, PPP1R27, LRRN4, ZNF831, HBZ, ORM2, ITIH3, CD34, HRG, PTPN22, DYRK4, SMIM17,
CTRB1, RNASE6, RNASE9, BCL2A1, ANKK1, OC90, PSG3, LRRC63, PLSCR4, SH3BP5, ALAS1, RAB39B, RSRP1, ADTRP, MAP3K6, HTRA3, DBP, TANC2, NUP35, RNASE1, ZNF587B, TRIM17, FRMD4B, NUCKS1, TIMM17A,
KRT86, SMIM47, CAPN1, CUBN, TSPAN11, STC1, TUBD1, MACROD2, SIGMAR1, CLDN6, ZUP1, ARHGEF37, SCN4A, CUL3, INTS8, SLC9A5, SPEG, BMF, CCNL1, SRPX, CCDC172, OGN, HACE1, ARID5A, GLB1L3,
ZNF253, ZBED8, CHCHD4, DNAJC2, ZNF234, PTAR1

Decreased expression (102):
- STAT3 (signal transducer and activator of transcription 3)
- ASPG (asparaginase)
- FBXO43 (F-box protein 43)
- ZNF230 (zinc finger protein 230)
- ALDH1A2 (aldehyde dehydrogenase 1 family member A2)
- SSC5D (scavenger receptor cysteine rich family member with 5 domains)
- FNDC11 (fibronectin type III domain containing 11)
- PTGER3 (prostaglandin E receptor 3)
- FSCN3 (fascin actin-bundling protein 3)
- ILDR2 (immunoglobulin like domain containing receptor 2)
- GSG1L (GSG1 like)
- CD86 (CD86 molecule)
- DGAT2 (diacylglycerol O-acyltransferase 2)
- AP1G2 (adaptor related protein complex 1 subunit gamma 2)
- XPR1 (xenotropic and polytropic retrovirus receptor 1)
- SNORC (secondary ossification center associated regulator of chondrocyte maturation)
- RPS6KB2 (ribosomal protein S6 kinase B2)
- ZNF404 (zinc finger protein 404)
- SAMSN1 (SAM domain, SH3 domain and nuclear localization signals 1)
- POP5 (POP5 ribonuclease P/MRP subunit)
- SKA3 (spindle and kinetochore associated complex subunit 3)
- SLC26A4 (solute carrier family 26 member 4)
- C1orf146 (chromosome 1 open reading frame 146)
- MYO18B (myosin XVIIIB)
- SYT15 (synaptotagmin 15)
- CPB2 (carboxypeptidase B2)
- MMP21 (matrix metallopeptidase 21)
- NXPH3 (neurexophilin 3)
- CYP27B1 (cytochrome P450 family 27 subfamily B member 1)
- ITIH6 (inter-alpha-trypsin inhibitor heavy chain family member 6)
- TMEM179 (transmembrane protein 179)
- GUCY2F (guanylate cyclase 2F, retinal)
- ROPN1B (rhophilin associated tail protein 1B)
- KLHL35 (kelch like family member 35)
- NXPH4 (neurexophilin 4)
- PLCXD3 (phosphatidylinositol specific phospholipase C X domain containing 3)
- PCDHGA9 (protocadherin gamma subfamily A, 9)
- VSTM2A (V-set and transmembrane domain containing 2A)
- TUBB8 (tubulin beta 8 class VIII)
- CD79B (CD79b molecule)
- TMPRSS11E (transmembrane serine protease 11E)
- SFXN3 (sideroflexin 3)
- S1PR1 (sphingosine-1-phosphate receptor 1)
- PDF (peptide deformylase, mitochondrial)
- GNGT2 (G protein subunit gamma transducin 2)
- ASAH2 (N-acylsphingosine amidohydrolase 2)
- IER5L (immediate early response 5 like)
- DRD4 (dopamine receptor D4)
- H4C14 (H4 clustered histone 14)
- CFAP299 (cilia and flagella associated protein 299)
- CH25H (cholesterol 25-hydroxylase)
- FBXO40 (F-box protein 40)
- GPBP1 (GC-rich promoter binding protein 1)
- PCDHGA4 (protocadherin gamma subfamily A, 4)
- PSKH2 (protein serine kinase H2)
- ANKRD33 (ankyrin repeat domain 33)
- GLT6D1 (glycosyltransferase 6 domain containing 1)
- ANKRD54 (ankyrin repeat domain 54)
- C11orf42 (chromosome 11 open reading frame 42)
- FOXP3 (forkhead box P3)
- TGM6 (transglutaminase 6)
- CRHBP (corticotropin releasing hormone binding protein)
- CPSF4L (cleavage and polyadenylation specific factor 4 like)
- IDI2 (isopentenyl-diphosphate delta isomerase 2)
- IRF9 (interferon regulatory factor 9)
- RPIA (ribose 5-phosphate isomerase A)
- ZNF16 (zinc finger protein 16)
- DENND2D (DENN domain containing 2D)
- REEP4 (receptor accessory protein 4)
- CYP2F1 (cytochrome P450 family 2 subfamily F member 1)
- PMS2 (PMS1 homolog 2, mismatch repair system component)
- NETO1 (neuropilin and tolloid like 1)
- SNAI3 (snail family transcriptional repressor 3)
- PRH1 (proline rich protein HaeIII subfamily 1)
- CKAP4 (cytoskeleton associated protein 4)
- PXYLP1 (2-phosphoxylose phosphatase 1)
- GPATCH2L (G-patch domain containing 2 like)
- TMEM259 (transmembrane protein 259)
- RIMOC1 (RAB7A interacting MON1-CCZ1 complex subunit 1)
- TRNT1 (tRNA nucleotidyl transferase 1)
- TOR1AIP1 (torsin 1A interacting protein 1)
- POLR2J (RNA polymerase II subunit J)
- MBLAC2 (metallo-beta-lactamase domain containing 2)
- CSTB (cystatin B)
- RBM33 (RNA binding motif protein 33)
- MED9 (mediator complex subunit 9)
- SCGB2B2 (secretoglobin family 2B member 2)
- CCDC102B (coiled-coil domain containing 102B)
- LINGO3 (leucine rich repeat and Ig domain containing 3)
- DYNLT5 (dynein light chain Tctex-type family member 5)
- AHNAK2 (AHNAK nucleoprotein 2)
- CMTM1 (CKLF like MARVEL transmembrane domain containing 1)
- TTC1 (tetratricopeptide repeat domain 1)
- ADAM28 (ADAM metallopeptidase domain 28)
- TBC1D14 (TBC1 domain family member 14)
- ZNF837 (zinc finger protein 837)
- ATOX1 (antioxidant 1 copper chaperone)
- NOXO1 (NADPH oxidase organizer 1)
- SRSF7 (serine and arginine rich splicing factor 7)
- SHISAL2A (shisa like 2A)
- MLXIPL (MLX interacting protein like)
- TAF7 (TATA-box binding protein associated factor 7)
